Organism: Homo sapiens
Source: Enrichr library LINCS L1000 Chem Pert
Set type: genes differentially expressed after treatment with a drug or compound
Resource: https://clue.io/

Up-regulated or higher (9):
TENT5A, SOCS2, ADRB2, SCP2, DHRS2, PMM2, H2BC8, LIMCH1, PMP22

Down-regulated or lower (51):
- AKR1B1 (aldo-keto reductase family 1 member B)
- HSPA2 (heat shock protein family A (Hsp70) member 2)
- CRISP3 (cysteine rich secretory protein 3)
- MELK (maternal embryonic leucine zipper kinase)
- XIST (X inactive specific transcript)
- HMGA2 (high mobility group AT-hook 2)
- GJA1 (gap junction protein alpha 1)
- TPM2 (tropomyosin 2)
- CDK1 (cyclin dependent kinase 1)
- RRM2 (ribonucleotide reductase regulatory subunit M2)
- CA12 (carbonic anhydrase 12)
- BEX4 (brain expressed X-linked 4)
- MAFF (MAF bZIP transcription factor F)
- CEACAM6 (CEA cell adhesion molecule 6)
- CXCL14 (C-X-C motif chemokine ligand 14)
- BEX3 (brain expressed X-linked 3)
- UCHL1 (ubiquitin C-terminal hydrolase L1)
- STC1 (stanniocalcin 1)
- TOP2A (DNA topoisomerase II alpha)
- LTBP1 (latent transforming growth factor beta binding protein 1)
- BEX1 (brain expressed X-linked 1)
- GATA3 (GATA binding protein 3)
- KRAS (KRas proto-oncogene, GTPase)
- CRELD2 (CRELD disulfide isomerase 2)
- DKK1 (dickkopf Wnt signaling pathway inhibitor 1)
- LPAR1 (lysophosphatidic acid receptor 1)
- IFI6 (interferon alpha inducible protein 6)
- MUC16 (mucin 16, cell surface associated)
- BASP1 (brain abundant membrane attached signal protein 1)
- PLAT (plasminogen activator, tissue type)
- SGCE (sarcoglycan epsilon)
- SCD (stearoyl-CoA desaturase)
- TFPI2 (tissue factor pathway inhibitor 2)
- S100P (S100 calcium binding protein P)
- PBK (PDZ binding kinase)
- LTF (lactotransferrin)
- GRWD1 (glutamate rich WD repeat containing 1)
- SYT1 (synaptotagmin 1)
- FDFT1 (farnesyl-diphosphate farnesyltransferase 1)
- FN1 (fibronectin 1)
- TACSTD2 (tumor associated calcium signal transducer 2)
- PTGS1 (prostaglandin-endoperoxide synthase 1)
- VCAM1 (vascular cell adhesion molecule 1)
- UPK1B (uroplakin 1B)
- COL1A2 (collagen type I alpha 2 chain)
- PDGFD (platelet derived growth factor D)
- CP (ceruloplasmin)
- TPBG (trophoblast glycoprotein)
- PPBP (pro-platelet basic protein)
- UBE2C (ubiquitin conjugating enzyme E2 C)
- CAST (calpastatin)

Gene list: LJP007 HEPG2 24H-tivantinib-3.33
